Organism: Homo sapiens
Source: Enrichr library Sciplex Drug Perturbation Signatures 2025
Set type: genes differentially expressed after treatment with a drug or compound
Resource: https://jaspar.elixir.no/

Up-regulated or higher (500):
ABCC1, ABCC4, ABHD12, ABLIM1, ABTB3, ACER2, ADAM17, ADD3, AFF4, AGFG1, AGL, AGTPBP1, AHI1, AK1, AKAP12, AKAP13, AKIRIN1, AKT3, ALCAM, ALDH3A1, ALDH3B1, ANKRD28, ANKRD44, ANXA11, ANXA4,
AP2B1, APP, ARFGEF2, ARHGAP21, ARHGAP5, ARHGEF28, ARID4B, ARL4C, ARMC9, ASAH1, ASAP1, ASH2L, ASXL2, ATL2, ATP1B3, ATP2A2, ATP6V0E1, ATRX, ATXN1, AUTS2, AVL9, B4GALT1, BABAM2, BASP1, BAZ2B,
BCAS3, BCL2L1, BCLAF3, BICC1, BMPR1B, BMPR2, BNC2, BPTF, BRD4, BTBD7, BZW2, C1RL, CA12, CALU, CAMK1D, CAMSAP2, CASK, CD44, CD99L2, CDH17, CDH4, CDK12, CDK13, CDYL, CEACAM1,
CERT1, CHKA, CLDN2, CNOT1, CNOT11, COL4A2, COL4A5, COP1, CP, CPEB4, CPPED1, CPT1A, CTNND1, CTSB, CTSD, CTSL, CTTN, CUX1, CXXC1, CYB5B, CYFIP2, CYRIB, CYTH3, DAAM1, DCAF10,
DCBLD1, DCBLD2, DCTN4, DDB2, DENND4A, DENND5A, DENND5B, DGKH, DIAPH2, DIS3L2, DNAAF9, DNMBP, DOCK5, DPEP2, DPP8, DST, DSTN, DTD1, DUSP16, DUSP5, DYNC1H1, DYRK1A, EDARADD, EEF2, EEPD1,
EIF2AK4, EIF2S3, EIF4G2, ELL2, EMC3, EPHX1, EPS15, EPS8, ERC1, ERC2, ERN1, ESYT2, EVA1C, FAM107B, FAT1, FAT3, FBN2, FBXO11, FCHSD2, FER, FGD6, FGFR1, FHIT, FILIP1, FLVCR1,
FN1, FNDC3A, FNDC3B, FOSB, FOSL1, FOSL2, FOXN2, FOXN3, FSTL4, GAB2, GABARAPL1, GABPB1, GALNT1, GBE1, GCC2, GCFC2, GCLM, GCNT2, GCNT3, GEN1, GLIS3, GLYR1, GNAI1, GNS, GOLGA4,
GOLGB1, GPCPD1, GTF2IRD1, GTF2IRD2B, HDAC5, HDAC8, HERC1, HIP1, HKDC1, HNF4G, HORMAD1, HSP90B1, IDS, IFT81, IFT88, IGF2BP3, IGFBP3, IGFBP4, IGFBP7, IKBIP, INPP4B, IQCJ-SCHIP1, IRAK2, ITGA2, ITGA3,
ITGB1, ITGB5, ITPRIPL2, ITSN1, KAT6A, KDSR, KHDRBS1, KIAA0232, KIF3C, KIFC3, KPNA1, KYNU, LAMB1, LARGE1, LCLAT1, LGALS3BP, LIMCH1, LIMD1, LITAF, LPGAT1, LRP10, LRPAP1, LSG1, LSM14A, LTBP1,
LTBR, LUZP1, MAML2, MAML3, MAN2A1, MAP1B, MAP3K14, MAP3K9, MAPK6, MAST4, MCU, MDM2, MED13, MEF2D, MEGF8, MFGE8, MGA, MGLL, MIB1, MLLT10, MLPH, MNT, MORF4L2, MPHOSPH8, MSI2,
MTCL1, MTMR14, MTMR2, MTR, MUC5B, MVP, MYCBP2, NAV2, NBEA, NCOR1, NDUFAF6, NEB, NEDD9, NF1, NFAT5, NKTR, NOP53, NPEPPS, NPRL3, NR1D2, NR2C2, NR3C1, NR4A1, NR4A2, NR4A3,
NRG1, NRG2, NRP1, NT5C2, NTN4, NUDCD3, NUDT19, NUMB, NXPE3, ORAI2, OSBPL1A, OSBPL8, OSBPL9, P3H2, PAFAH1B1, PANK2, PAPPA, PBX1, PCCA, PCMTD1, PCNP, PCSK5, PCSK6, PCYOX1, PDE10A,
PDGFD, PDK4, PDXK, PDZD8, PFKP, PGM2L1, PHACTR2, PICALM, PLA2G4A, PLCB1, PLD3, PLD5, PLEKHH2, PLIN4, PLS3, PNKD, PON3, POTEF, PPFIBP1, PPM1B, PPM1H, PPP1R13B, PRAG1, PRICKLE2, PRKAG2,
PRKCSH, PRSS23, PSD3, PSEN1, PTGS2, PTK2, PTPN12, PTPRJ, PTPRM, PUM1, PUM2, RAB10, RAB7A, RAI14, RALGAPA1, RAP1GAP2, RASA2, RASAL2, RASEF, RASSF3, RBM20, RBM3, RBM47, RBPMS, RC3H1,
REV3L, RHOBTB1, RHOQ, RHPN2, RIMKLB, RNF19A, RORA, RPL15, RPS19, RPS27L, RPS4X, RPS6KA3, RSPO3, RUSC2, SAMD4A, SATB2, SCAMP2, SCMH1, SCRN1, SEL1L, SEMA3A, SEPTIN9, SERPINE1, SERPINE2, SETX,
SEZ6L2, SFTPA2, SGPP1, SH3D19, SH3PXD2B, SH3RF1, SHANK2, SIDT1, SIK2, SIK3, SIPA1L1, SIPA1L3, SKIL, SLC17A5, SLC23A1, SLC2A13, SLC35B4, SLC35E3, SLC35F5, SLC4A7, SLCO3A1, SLFN5, SMAD2, SMOC1, SMOX,
SMURF1, SMYD3, SND1, SNX13, SNX14, SOAT1, SOS2, SOX4, SP3, SPACA6, SPAG9, SPATS2L, SPICE1, SPNS1, SPRED1, SPSB1, SRPK2, SSH1, ST8SIA4, STAMBPL1, STOM, STX3, SVIL, SWAP70, SYNE1,
SYNE2, TACC1, TACC2, TANC2, TAOK1, TAX1BP1, TBC1D2, TBL1XR1, TCF25, TEAD1, TENM3, TFPI, TGFB2, TGFBI, TGFBR2, THSD4, TLE1, TMC7, TMEM106B, TMEM117, TMEM131, TNFAIP8, TNFRSF10A, TNFRSF10B, TNFSF15,
TP63, TPD52, TPM1, TRA2A, TRAM1, TRPC1, TRPC4AP, TRPM7, TSC22D1, TSKU, TSPAN14, TTC19, TTC27, TTC28, TTC7A, TTYH3, UBAP1, UBE2D2, UBE2E1, UBE2H, UBP1, UBR5, UNC5D, URB1, USP34,
USP36, USP9X, UST, UTRN, VCAN, VMP1, VPS13C, WASHC4, WDR35, WDR72, WSB1, WWP1, XRN1, XRN2, YLPM1, YWHAZ, ZBTB38, ZBTB4, ZFHX3, ZFP36L1, ZNF331, ZNF337, ZNF33B, ZSWIM6, ZZEF1

Down-regulated or lower (500):
AATF, ABCC3, ABI2, ACLY, ACTG1, ACTN4, ADCY8, AFAP1, AGO2, AGR2, AKAP9, AKR1B10, AKR1C2, AKR1C3, ALDH1A1, ALDH3A2, ANAPC11, ANKFY1, ANKRD18A, ANLN, ANP32B, ANXA1, ANXA2, AOPEP, AP2A2,
APPL1, ARHGAP11B, ARHGAP18, ARHGAP24, ARID1A, ARL13B, ARL6IP6, ARMH3, ARRB1, ASAP2, ASH1L, ASPH, ASPM, ATP5F1C, AZIN1, BCLAF1, BICD1, BLVRB, BRCA1, BRD3, BRI3BP, BRIP1, BSG, C5, CACNA2D1,
CAMK2D, CAMKMT, CANX, CAPNS1, CASC3, CBFA2T2, CBX5, CCDC138, CCDC14, CCDC57, CD2AP, CD81, CDC27, CDC73, CEACAM6, CEBPZ, CENPF, CENPK, CENPP, CEP128, CHST11, CLIP2, CLSPN, CLSTN1, CLU,
CNKSR3, CNTN1, CNTNAP3B, COG5, COPA, CORO1B, COX8A, CSDE1, CSGALNACT1, CSNK1G3, CTDSPL2, CYBA, DAPK1, DBF4B, DCAF6, DDX10, DDX50, DENND1A, DHDDS, DHRS3, DHX15, DIAPH3, DNAAF5, DNAJC5, DNM2,
DNMT1, DOCK10, DSG2, DTL, DYM, EEF1D, EGLN1, EHBP1, EHMT1, EIF1, EIF2B3, EIF3B, EIF4G1, EIF5AL1, ELF2, ELOVL6, ENO1, EP300, EPB41L1, EPN2, EXOC2, EXOSC1, EXOSC5, EXT2, FANCA,
FANCI, FARS2, FBXL20, FBXO17, FBXO46, FBXW7, FDPS, FGA, FGB, FLNA, FLNB, FRS2, FRYL, FTH1, FTL, FTSJ3, G3BP2, GANAB, GAPDH, GCLC, GDI2, GFPT1, GIGYF2, GLG1, GNPDA1,
GOLM1, GPATCH2L, GPATCH8, GPC6, GPHN, GPR107, GPRC5A, GRB2, GRID1, GRIN2D, GTF3C2, H2AC6, H3-3B, HACD3, HECTD1, HECTD4, HECW1, HERC4, HIPK2, HJURP, HM13, HNRNPD, HNRNPU, HNRNPUL1, HP1BP3,
HSP90AA1, HSPA4, IGF1R, IGF2BP1, IGSF11, IMMP2L, INTS6, INVS, IQGAP1, JMJD1C, JPT1, KCMF1, KCNT2, KDELR1, KDM2A, KDM5B, KEAP1, KHDC4, KHSRP, KIAA1958, KIF18B, KIF20B, KIF23, KPNA6, KPNB1,
KRT18, KRT7, KRT8, KRT81, LATS1, LIN52, LLGL2, LOC112694756, LPIN1, LRBA, LRP1B, LRPPRC, LTBP4, LUC7L3, LYPLA1, MACROD2, MAP3K20, MAP3K21, MAP4K3, MAP7, MARCHF7, MARK3, MCM4, MCM8, MCPH1,
MDM4, MED12, MED13L, MEGF9, MELK, METTL15, METTL23, MGST1, MIA2, MIS18BP1, MISP, MKI67, MLF2, MLLT3, MLXIP, MPG, MPP3, MPRIP, MPZL1, MRPS34, MSH2, MTUS1, MUC5AC, MYL6, MYO19,
MYO5C, NAP1L1, NAT10, NBAS, NBR1, NCAPD2, NCOA3, NEO1, NKAIN3, NLGN4Y, NOP58, NQO1, NR2C1, NRCAM, NRDC, NSD1, NT5C3A, NUDC, NUFIP2, NUP153, NUP160, ORC3, OSGIN2, P4HB, PA2G4,
PABPC1, PACS1, PACSIN2, PAQR5, PARD3, PARM1, PAWR, PBX3, PCGF6, PCLO, PDE4B, PDE4D, PDE6D, PDIA6, PES1, PFKFB3, PFN1, PGK1, PIBF1, PIEZO1, PIGL, PKM, PKN2, PLCXD3, PLEKHA7,
PLP2, PLPP3, PM20D1, POGZ, POLA1, POLE2, POLK, POLR1A, PPHLN1, PPP1R12A, PPP3CA, PPP4R1, PRDX1, PRKCA, PRKDC, PRKRIP1, PRPF40B, PRR11, PSMC6, PSME3IP1, PTDSS1, PTGES3, PTMA, PTMS, PTPRA,
R3HDM1, RAB35, RAD51B, RALY, RAN, RANBP2, RAP1GDS1, RBL1, RBM14-RBM4, RBMS2, RHOT1, RNASE12, RNASEH1, ROBO1, RPH3AL, RPL10A, RPL18, RPL19, RPL23, RPL27A, RPL28, RPL29, RPL30, RPL32, RPL35,
RPL36AL, RPL37A, RPL38, RPL39, RPL7, RPL7A, RPLP0, RPLP1, RPLP2, RPN1, RPN2, RPRD2, RPS11, RPS14, RPS15, RPS24, RPS29, RPS7, RPS8, RPTOR, RRBP1, RSRC1, RTN4, S100A10, S100A4,
S100A6, SAP130, SBF2, SCAF11, SCAP, SCD, SCN9A, SEC24B, SEMA4B, SENP1, SET, SETD5, SETDB1, SF3B2, SH3KBP1, SHISA5, SHTN1, SIN3A, SINHCAF, SLC19A1, SLC1A5, SLC25A12, SLC25A43, SLC35D2, SLC39A9,
SLC7A11, SMC4, SMC6, SMG6, SMIM44, SMU1, SNRPB, SNRPD2, SNRPG, SPATA17, SPIDR, SPOP, SPPL2A, SPTBN1, SRBD1, SRGAP1, SRRM1, ST3GAL2, ST6GAL1, ST6GAL2, STIP1, STK24, STX5, SUCLG2, SUPT16H,
SURF4, SUZ12, SYT1, TAF3, TAGLN2, TAOK3, TAPBP, TASP1, TBC1D1, TCF12, TCF7L2, TFCP2, TGIF1, TIAM2, TMED3, TMEM245, TMPO, TMSB10, TNFRSF1A, TNRC18, TOP2A, TOP3A, TOP6BL, TPI1, TPM3,
TPR, TPX2, TRA2B, TRRAP, TSC2, TTC6, TTLL10, TUBA1B, TUBA1C, TUBB, TXN2, TYMS, UBA2, UBB, UBE2E2, UBE2O, UBE4A, UBL4A, UGDH, USP25, USP32, USP37, VGLL4, VPS72, VTI1A,
VWA8, WDHD1, WWOX, XPO7, XRCC4, XRCC5, YWHAE, YY1, YY1AP1, ZC3HAV1, ZCCHC10, ZCCHC7, ZFR, ZFYVE9, ZMAT4, ZMYND8, ZNF280D, ZNF500, ZNF609, ZNF618, ZNF638, ZNF652, ZNF75A, ZRANB3, ZZZ3

Gene set: A549 AURORA A INHIBITOR I 10UM 72H
